Set: BRD-K97056771_HY-11007_A375_24_h_1.11_um
Species: Homo sapiens
Database: Harmonizome dataset LINCS L1000 CMAP Signatures of Differentially Expressed Genes for Small Molecules
Set type: small molecule perturbation
Association: gene-small molecule associations by differential expression of gene following small molecule perturbation
Measurement: gene expression by L1000 assay

Increased expression (25):
1060P11.3, ACKR3, BPHL, CEACAM6, CLDN3, CYFIP2, DNMT3A, EMX2, HOOK2, IFRD2, IGHM, IRAG2, LY6E, MTUS1, PAPSS2, PDGFD, PTGIS, RGS2, SLC7A7, SST, SULF1, TIMP2, TIMP3, TRAPPC6A, YWHAE

Decreased expression (38):
ANXA1, ARHGEF6, BEX1, CA12, CCN2, CCND2, CD44, CEMIP2, CHAC1, CHPT1, CLEC11A, COBL, CXCL8, DDX10, F13A1, FABP7, GABRP, GOLGA8B, GPRC5A, ISG20, ISOC1, ITM2A, LCN2, LMO4, MAN1A1,
NFIB, PEX11A, PLCB1, PPP1R3C, PTCH1, SERPINA3, SFRP1, SLPI, TACSTD2, TM4SF1, TM9SF3, TMEM158, WNT5A
